Organism: Mus musculus
Source: Enrichr library HDSigDB Mouse 2021
Set type: gene signatures collected for Huntington's disease research
Resource: https://www.hdinhd.org/

Genes (105):
Npnt, Fam184b, Scg2, Notum, Coch, Ccdc63, Etv5, Zswim4, Pcsk1, Spry4, Wnt9b, Liph, Vxn, Robo1, Actl10, Tmie, Col9a2, Nectin2, Etv4, Shc3, Nppc, Shc4, Triobp, Igfbp4, Col19a1,
Kirrel2, Slc4a1, Ramp3, Lrp8, Nphs1, Arhgap24, Cic, Kcnb2, Zfpm1, Unc13d, Pkd1l1, Tmprss5, Syde1, Spred3, Txlnb, Loxl2, Cldn11, Arrb1, Prrt4, Rhebl1, Lhpp, Oxtr, Hdc, Hapln2, Slco5a1,
Grik1, Vgf, Kank4, Cdh19, Sparc, Cdkn2c, Sack1d, Dusp4, Pkd2l1, Hsd17b12, Fam163b, Cd164l2, Ddx60, Gdf10, Tnfrsf11b, Sdc1, Hsd11b1, Cpne6, Smco3, Zbtb8b, Gpr3, Hspb3, Bmp5, Egln3, Ung,
E2f1, Bcl2, Dusp15, Necab3, Ephb3, Agt, Adam19, Nlrc5, Tafa3, Cxcl10, Shisa7, Prr16, Cripto, Neurod6, Pafah1b3, Kcnk13, Unc13a, Maff, Ankrd55, Parp12, Dnah8, Tph2, Spsb4, Sipa1l2, Lama3,
B4galnt3, Mycl, Neb, Dusp6, Lrrtm4

Set: Genes Changed In Cerebellum Of Cic KO Vs WT Mice GSE108254
Study: GSE108254
